LJP009 HA1E 24H-AZD7762-10
Homo sapiens, Enrichr library LINCS L1000 Chem Pert

Set type: genes differentially expressed after treatment with a drug or compound
Resource: https://clue.io/

Up-regulated or higher (40):
APLP2, ASNS, ASS1, ATP6V0E1, BAD, BCHE, BEX1, C4BPA, CBS, CMAHP, DDX3Y, DNAJC12, FABP4, HAMP, HEATR1, LOC728855, MAGEA12, MAGEA3, MAGEA6, MAP1B, NUPR1, ODC1, PCK2, PHGDH, PLIN2,
POLG2, PRDX4, PSAT1, PURA, PYCR1, RPL38, RPS11, SELENOP, SORL1, STXBP1, TCIM, TENT5A, TFPI, TIMP3, WASF3

Down-regulated or lower (31):
IPO13, KLK6, HLA-DQB1, PDZK1IP1, SFRP4, CFB, BHLHE41, TNFSF10, CLC, HMGB2, CYP1B1, CAP2, SRGN, MAFF, CCL2, KLK7, KLK11, CXCL8, XIST, FCER1A, ARMCX2, ATP6V1A, KLK8, S100A12, CXCL1,
PLK2, BID, KLK10, KLK5, NUSAP1, MCAM
